Set: CPC010 HCC515 6H-trichostatin a-10.0
Species: Homo sapiens
Database: Enrichr library LINCS L1000 Chem Pert
Set type: genes differentially expressed after treatment with a drug or compound
Resource: https://clue.io/

Up-regulated or higher (104):
HNRNPA3, GNAQ, DNASE1L3, DRP2, CCDC144A, ACTB, BBIP1, WASHC3, PROS1, CLU, TANC2, CXCL10, C1QA, CRISP1, HTR5A, ATXN2L, TEDC2, DBR1, CEP72, CD1B, CDKN2A, STK10, ALDH1A3, IFT74, ALAD,
FBXO24, ARHGAP28, IGHM, CALCRL, RADX, FOSL2, CCNA2, PRCP, AKAP8L, RIPOR1, ABCA3, ENSA, MAP2K5, KLK8, CASQ2, ARIH1, CEP68, TALDO1, PATJ, C11orf71, TMEM97, FAM182B, CEACAM3, MELK, UBE2C,
GRK6, EXOG, CD1A, NAXD, CXCL11, C1orf35, BNIP3, ALDH9A1, APBA1, FAH, STUM, TAF7L, LILRB3, GNB5, HHLA1, P2RY2, CA5BP1, DNAH3, COL1A1, CXCL3, CCNA1, ACKR4, ALAS1, GADD45A, MIA2,
DSG2, EPS8L1, HBS1L, HSPH1, IDH3B, CHRDL1, ISOC1, ITIH3, ATP6V0A2, ATP5MG, PHGDH, DMAC2, COPS8, APOE, DNAJB1, GABBR1, RETREG2, MKNK1, PLS1, ZNF586, ITGB4, CD93, DST, HMOX2, EGFR,
ANGEL2, BHMT2, CA12, APBB2

Down-regulated or lower (102):
- ABHD2 (abhydrolase domain containing 2, acylglycerol lipase)
- ACO1 (aconitase 1)
- ACSBG1 (acyl-CoA synthetase bubblegum family member 1)
- ACTR2 (actin related protein 2)
- AHNAK (AHNAK nucleoprotein)
- AK2 (adenylate kinase 2)
- AKR1C1 (aldo-keto reductase family 1 member C1)
- ALX3 (ALX homeobox 3)
- AMACR (alpha-methylacyl-CoA racemase)
- ANKRD12 (ankyrin repeat domain 12)
- AP1M2 (adaptor related protein complex 1 subunit mu 2)
- AQP1 (aquaporin 1 (Colton blood group))
- ARFGAP1 (ARF GTPase activating protein 1)
- ARID4B (AT-rich interaction domain 4B)
- ASB1 (ankyrin repeat and SOCS box containing 1)
- ASGR1 (asialoglycoprotein receptor 1)
- ASMT (acetylserotonin O-methyltransferase)
- ATG9A (autophagy related 9A)
- ATP6V1C1 (ATPase H+ transporting V1 subunit C1)
- ATP9A (ATPase phospholipid transporting 9A)
- B3GALT1 (beta-1,3-galactosyltransferase 1)
- BAHCC1 (BAH domain and coiled-coil containing 1)
- BBIP1 (BBSome interacting protein 1)
- BBS4 (Bardet-Biedl syndrome 4)
- BBS7 (Bardet-Biedl syndrome 7)
- BCR (BCR activator of RhoGEF and GTPase)
- BHLHE40 (basic helix-loop-helix family member e40)
- BTC (betacellulin)
- C2CD2 (C2 calcium dependent domain containing 2)
- CAMK2B (calcium/calmodulin dependent protein kinase II beta)
- CAPZA2 (capping actin protein of muscle Z-line subunit alpha 2)
- CASKIN2 (CASK interacting protein 2)
- CASP10 (caspase 10)
- CASP3 (caspase 3)
- CCL5 (C-C motif chemokine ligand 5)
- CD81 (CD81 molecule)
- CDK5RAP3 (CDK5 regulatory subunit associated protein 3)
- CENPS (centromere protein S)
- CEP43 (centrosomal protein 43)
- CISD1 (CDGSH iron sulfur domain 1)
- CLCNKB (chloride voltage-gated channel Kb)
- CLDN7 (claudin 7)
- CLN3 (CLN3 lysosomal/endosomal transmembrane protein, battenin)
- CLN5 (CLN5 lysosomal BMP synthase)
- COMT (catechol-O-methyltransferase)
- CREB1 (cAMP responsive element binding protein 1)
- CROCC (ciliary rootlet coiled-coil, rootletin)
- CYP2A7P1 (cytochrome P450 family 2 subfamily A member 7 pseudogene 1)
- CYTH1 (cytohesin 1)
- DAXX (death domain associated protein)
- DDX31 (DEAD-box helicase 31)
- DDX3X (DEAD-box helicase 3 X-linked)
- DMAC2L (distal membrane arm assembly component 2 like)
- DMP1 (dentin matrix acidic phosphoprotein 1)
- DNASE1L1 (deoxyribonuclease 1 like 1)
- DSCC1 (DNA replication and sister chromatid cohesion 1)
- EHMT1 (euchromatic histone lysine methyltransferase 1)
- EMC7 (ER membrane protein complex subunit 7)
- ENO3 (enolase 3)
- ERAP1 (endoplasmic reticulum aminopeptidase 1)
- ERAP2 (endoplasmic reticulum aminopeptidase 2)
- ESS2 (ess-2 spliceosome associated protein)
- FBXO11 (F-box protein 11)
- FGA (fibrinogen alpha chain)
- GAPDH (glyceraldehyde-3-phosphate dehydrogenase)
- GHITM (growth hormone inducible transmembrane protein)
- GLRX (glutaredoxin)
- GNPDA1 (glucosamine-6-phosphate deaminase 1)
- GRIN1 (glutamate ionotropic receptor NMDA type subunit 1)
- H3C8 (H3 clustered histone 8)
- HEG1 (heart development protein with EGF like domains 1)
- HOXA11 (homeobox A11)
- HROB (homologous recombination factor with OB-fold)
- IFNA2 (interferon alpha 2)
- IL4R (interleukin 4 receptor)
- INO80B (INO80 complex subunit B)
- JADE2 (jade family PHD finger 2)
- JPT2 (Jupiter microtubule associated homolog 2)
- KCTD5 (potassium channel tetramerization domain containing 5)
- LPGAT1 (lysophosphatidylglycerol acyltransferase 1)
- METRN (meteorin, glial cell differentiation regulator)
- MNAT1 (MNAT1 component of CDK activating kinase)
- MVB12B (multivesicular body subunit 12B)
- NRSN2 (neurensin 2)
- NRTN (neurturin)
- NUSAP1 (nucleolar and spindle associated protein 1)
- OSBPL7 (oxysterol binding protein like 7)
- OXCT1 (3-oxoacid CoA-transferase 1)
- P3H2 (prolyl 3-hydroxylase 2)
- PCM1 (pericentriolar material 1)
- PHKB (phosphorylase kinase regulatory subunit beta)
- PRDX6 (peroxiredoxin 6)
- RFX5 (regulatory factor X5)
- SH3BP5 (SH3 domain binding protein 5)
- SMNDC1 (survival motor neuron domain containing 1)
- SPTAN1 (spectrin alpha, non-erythrocytic 1)
- STAT5B (signal transducer and activator of transcription 5B)
- TCERG1 (transcription elongation regulator 1)
- TSPAN3 (tetraspanin 3)
- XBP1 (X-box binding protein 1)
- ZNF821 (zinc finger protein 821)
- ZNF83 (zinc finger protein 83)
